GSE192771 2 V 0 SORAFENIB HUMAN
Homo sapiens, Enrichr library RummaGEO DrugPerturbations 2025

Study: GSE192771
Set type: genes differentially expressed after treatment with a drug or compound
Resource: https://rummageo.com/

Up-regulated or higher (968):
ABCA13 ABCA3 ABCF1 ABCF2 ABHD6 ABL1 ABT1 ACAA2 ACIN1 ACTG1 ACTMAP ACTR1A ADAMTSL5 ADAR ADCY8 ADGRE2 ADIPOR1 AFG3L2 AGAP3 AGBL5 AGPAT3 AK2 AK8 AKAP8L AKIRIN1
AKIRIN2 ALAS1 ALDH18A1 ALG2 ALG3 ALPP AMER1 AMMECR1L AMZ2 ANAPC5 ANAPC7 ANGEL1 ANKRD27 ANO2 ANXA10 AP1S3 AP3S2 AQP3 AREG ARF4 ARHGAP39 ARHGEF4 ARIH2 ARMC7 ARPC3
ARPC5L ASB13 ASIC1 ASMTL ATF4 ATIC ATN1 ATP1A4 ATP1B3 ATP6V1E1 ATP8B2 ATXN2 AUNIP AURKB AVPI1 AXIN1 B4GALT3 B4GALT5 BACE2 BAG3 BAHD1 BAIAP2L1 BARX1 BASP1 BCL2L1
BCL2L11 BCL7B BCR BLMH BLTP2 BOLA2B BRD4 BRD9 BRI3BP BZW2 C11orf24 C12orf43 C12orf75 C19orf44 C19orf47 C1orf167 C1QBP C1R C20orf96 C2CD2L C3 C6orf136 C9orf40 CA14 CABLES1
CADM4 CAMK1 CAMKMT CAMSAP1 CARM1 CASP9 CBARP CBX2 CCDC117 CCDC159 CCDC85C CCDC86 CCN5 CCNF CCNI CCNY CCT7 CD24 CD79A CDC25A CDC42EP4 CDC45 CDCA8 CDIP1 CDK16
CDK2 CDK2AP1 CDKN3 CDR2 CDYL CELSR2 CENPA CENPN CENPV CEP72 CEP85 CERK CERS1 CERS2 CERS6 CFHR1 CHAMP1 CHCHD3 CHD4 CHERP CHGA CHKA CHPT1 CHRAC1 CHST3
CIAO1 CIAO2A CISH CKAP4 CLNS1A CLPTM1L CLUH CMC2 CNOT11 CNOT9 COA1 COA4 COBL COG2 COX16 COX7B CPA4 CPSF7 CPT1A CRB2 CRTC3 CRYBG2 CS CSK CSNK2A2
CT45A10 CTNS CTPS1 CTXN1 CUX1 CWC15 CYFIP1 CYP26B1 DAB2 DARS2 DAXX DAZAP1 DAZAP2 DBN1 DBNDD1 DCAF12 DCLRE1B DCUN1D3 DDI2 DDN DDX19A DDX23 DDX24 DDX27 DEDD
DEGS1 DENND4B DESI2 DFFA DHX16 DHX33 DHX34 DHX8 DIAPH1 DKK3 DLGAP3 DLST DMKN DNAAF3 DNAAF5 DNAJA3 DNAJB1 DNAJB12 DNAJB6 DNAJC11 DNAJC14 DNAJC15 DNAJC8 DNM1 DNMT1
DOCK6 DOK7 DOT1L DPAGT1 DPH5 DPH7 DTX4 DUSP12 DUSP14 DUSP16 DUSP3 DUSP7 E2F2 E2F4 EBNA1BP2 EDN1 EFEMP1 EFNB2 EFTUD2 EHD4 EHMT1 EIF1AD EIF2B5 EIF3C EIF3L
EIF4A1 EIF4A3 EIF4ENIF1 ELAC2 ELAVL1 ELMO2 ELOA ELP5 EMC8 ENTR1 ENTREP3 EPAS1 EPHB4 EPOP EPS8L3 ERAL1 ERBB2 ERBB3 ERGIC1 ESPL1 EWSR1 EXOSC10 EZR F12 F2RL1
FAIM FAM110A FAM120AOS FAM171A1 FAM32A FARS2 FARSB FASTKD4 FASTKD5 FBH1 FBRSL1 FBXL18 FBXO21 FBXO31 FBXO45 FBXO7 FDX1 FGD1 FGFRL1 FHL2 FKBP4 FNDC10 FOLR2 FOXE1 FOXK2
FOXM1 FOXRED2 FTH1 FTO FTSJ1 FTSJ3 FXN GAB2 GALE GALNT2 GARS1 GART GATAD2A GATAD2B GATC GCSH GDE1 GEMIN4 GEMIN5 GEMIN6 GEMIN7 GJB3 GJB4 GKN1 GLIS3
GLTP GMDS GNAL GNB1 GNG4 GNL3L GNS GORASP2 GOSR2 GOT2 GPATCH1 GPNMB GPS2 GPSM1 GPT2 GRPEL1 GRWD1 GSPT1 GSR GTF3A GTF3C1 GTPBP4 HADHA HADHB HASPIN
HCCS HDAC3 HDGF HDLBP HIP1 HMGXB3 HNF1B HNRNPUL1 HOXC10 HOXC13 HOXD4 HPRT1 HPSE HS6ST1 HSBP1L1 HSP90AB1 HSPA1A HSPA1B HSPA5 HSPB8 HYAL2 ICAM1 ICOSLG IFI30 IFRD1
IGF2BP2 IGSF10 IL15RA IL32 ILF3 ILRUN INCENP IP6K1 IPO9 ISG20L2 IST1 ISY1-RAB43 ITGAD ITPRIP JAZF1 JMJD6 JOSD1 JPT1 JPT2 JTB KANK1 KARS1 KBTBD4 KCNH5 KCNK1
KCNK15 KCNK5 KCNQ4 KCTD5 KDELR2 KDM1A KDM2A KIAA1191 KIF1C KLC3 KMT5A KNOP1 KNSTRN KPNA6 KRT17 KRT80 KSR1 L3MBTL2 LAMC3 LARP1 LARS2 LDLRAD3 LHX6 LITAF LOC102724428
LOC102724560 LONP2 LPCAT1 LPL LRIG3 LRP12 LRP5 LRRC57 LRRC59 LRRC61 LSM10 LSM12 LSM5 LTBP1 LTBP4 LYRM4 M6PR MAD2L1BP MAGEB2 MAP1LC3B MAP3K3 MAPK3 MAPKAP1 MAPKAPK2 MARCKS
MARS1 MAX MBTPS1 MCAM MCCC1 MCCC2 MCM3 MCM4 MCU MCUR1 MEAF6 MED29 MED9 METTL16 METTL17 METTL2A METTL2B METTL6 MFN2 MGLL MGMT MICALL1 MIF4GD MIURF MLST8
MLXIP MMS19 MOCOS MON1A MRGBP MRM2 MRPL30 MRPL45 MRPS18B MRPS2 MRPS27 MRPS35 MRPS5 MRTO4 MSL1 MSN MSR1 MTA1 MTARC1 MTHFD1 MTHFD1L MTMR1 MTMR4 MTSS2 MUC13
MYBBP1A MYBL2 MYC MYLK3 MYO19 MYRF N4BP3 NAT10 NCAPH NCS1 NDE1 NDST1 NDUFAB1 NDUFAF4 NECTIN2 NEFH NELFA NFIX NFKBIA NFKBIB NGRN NKIRAS1 NMT1 NOL4L NOLC1
NOM1 NOMO2 NONO NOP14 NOP16 NOP2 NOP56 NOTCH3 NPLOC4 NPM3 NRARP NRG1 NRN1 NRSN2 NUB1 NUDT19 NUP188 NUP210 NUP62 NUP93 NUP98 OGDH OLFM2 OLFML1 ORAI1
ORAI2 ORC6 OTUD5 OXA1L PA2G4 PABPC1 PABPC4 PADI3 PAK1IP1 PAQR5 PAQR7 PAQR8 PARP1 PARVB PATL1 PCBP1 PCBP2 PCDHB11 PDCD11 PDE2A PDE4A PDHA1 PDIA3 PDIA4 PDP2
PEA15 PERM1 PES1 PEX10 PEX26 PFDN2 PFN2 PHAF1 PHF12 PHF13 PHF23 PIAS3 PIGS PIM3 PIP4K2C PIP5K1A PITPNB PITRM1 PLAC8 PLAGL2 PLEKHM2 PLEKHO1 PLIN4 PLK1 PM20D1
PMM2 PNMA5 POFUT1 POLDIP2 POLE POLR1B POLR2D POLR3D POM121 PPA1 PPAN-P2RY11 PPID PPIF PPIL2 PPM1G PPM1H PPP2R5D PPP3CA PPRC1 PPT1 PRAF2 PRAME PRCC PRICKLE3 PRKCD
PROSER2 PRPF19 PRPF40B PRPF8 PRR11 PRR3 PRR5L PRRC2B PRSS23 PSMD11 PSMD5 PSME3 PSME3IP1 PSMG1 PSPC1 PTDSS1 PTGFRN PTK7 PUS7 PVR PWP2 QSOX2 RAB35 RAB3A RAB3IL1
RAB40B RAD51B RANBP1 RASA3 RBIS RBM14-RBM4 RBM28 RBM38 RBM48 RBMS2 RBMX RCAN3 RCC1 RDH13 REPIN1 REPS1 REXO4 RFC2 RFLNB RHOB RHOU RIOX1 RIPOR1 RNASE1 RNASE3
RNASEH1 RNF10 RNF126 RNF182 RNF185 RNF216 RNF24 RNF34 RNF41 RNF43 RNF8 RNPS1 RPL36A-HNRNPH2 RPL7L1 RPN1 RPN2 RPP25 RPRD1B RPS10-NUDT3 RPS26 RRP12 RRP1B RRP8 RRS1 RSL1D1
RTN3 SACK1D SAFB SARS1 SCARA3 SCCPDH SDHAF1 SDHAF2 SEC16A SEC61A1 SEPTIN1 SERP1 SF1 SF3A3 SF3B2 SF3B3 SF3B4 SFPQ SFXN1 SFXN4 SGK1 SGPP1 SH3BP1 SHISA5 SIAH2
SIRAL2 SIX2 SKI SLBP SLC16A14 SLC23A1 SLC25A17 SLC25A19 SLC25A20 SLC25A21 SLC25A33 SLC25A44 SLC27A4 SLC29A1 SLC35A4 SLC35D4 SLC35F3 SLC39A1 SLC41A1 SLC43A3 SLC44A2 SLC45A4 SLC61A1 SLC7A5 SLC7A6
SLC7A7 SLC9A3 SLIRP SMAD3 SMARCA4 SMARCC2 SMARCD1 SMG5 SMG7 SMIM30 SMOC1 SMPD4 SMYD5 SNAI1 SND1 SNED1 SNRPC SNRPD2 SNRPD3 SNU13 SNX3 SORD SPATA2 SPG21 SPINK5
SPPL3 SPRING1 SPTBN2 SRCAP SRMS SRP19 SRP68 SRPRA SRRM1 SRRM2 SRRT SRSF2 SSR2 SSRP1 SSU72 ST3GAL1 ST6GALNAC6 STAC STAT3 STAT5B STAU1 STIP1 STK24 STK25 STOM
STRN4 STUB1 STXBP6 SUPV3L1 SURF4 TAB1 TAC4 TACC3 TAF6 TBC1D22B TBC1D25 TBC1D30 TBC1D9B TBKBP1 TBL1X TBX1 TCEA3 TCF7L1 TCFL5 TCOF1 TESC TEX10 TEX261 TFAP2A TFDP1
TFG THAP11 THAP4 THOC5 TICAM1 TICRR TIMCC TIMELESS TIMM22 TIMP3 TLE1 TM4SF1 TMED10 TMED4 TMEM138 TMEM179B TMEM183A TMEM201 TMEM216 TMEM248 TMEM43 TMEM69 TMEM8B TMUB1 TMX2
TNFAIP1 TNNI3 TNS3 TOB1 TOB2 TOGARAM2 TOP3A TOR1A TOR1B TOR3A TP53RK TPD52L1 TPM1 TPMT TPRG1L TPX2 TRIM14 TRIM27 TRIM46 TRIP13 TRMU TTC7B TTC9C TUFT1 TUSC2
TUSC3 TXNDC11 TXNDC5 TXNL4A UBAC2 UBAP2L UBE2D2 UBE2E2 UBE2I UBE2J2 UBE2N UBE2Q1 UBE2R2 UBE2V1 UBP1 UBQLN4 UCK2 UNK UPK3B UQCRFS1 URB2 USH1C USP25 USP36 USP39
UTP14A UTP4 VAC14 VAPA VAV2 VDAC1 VKORC1L1 VOPP1 VPS26B VPS26C VSIG2 VWA5A WARS1 WASF2 WASF3 WASHC1 WBP11 WDR12 WDR45B WDR5 WDR55 WDR59 WDR82 WIPI1 WIPI2
WSB2 WWC1 XPNPEP1 XPO5 XPO6 XRCC6 YBEY YBX3 YTHDF1 YTHDF2 YWHAB YWHAE YWHAG YY1AP1 ZBED3 ZBTB45 ZDHHC14 ZDHHC3 ZDHHC5 ZDHHC8 ZDHHC9 ZFP36L2 ZMYND19 ZNF174 ZNF207
ZNF208 ZNF263 ZNF358 ZNF384 ZNF414 ZNF496 ZNF526 ZNF574 ZNF580 ZNF598 ZNF710 ZNF768 ZNF777 ZNF8 ZNFX1 ZNRF3 ZP3 ZYX

Down-regulated or lower (604):
ABCA1, ABHD3, ACP5, ACSL1, ACSL3, ACSL4, ACTR2, ADAM19, ADAM32, ADAM8, ADM, AGGF1, AGL, AGPS, AKAP10, AKAP9, ALDH1L2, ALDH2, ALDH8A1, AMIGO2, ANAPC11, ANGPTL4, ANKRD12, ANKRD18A, ANKRD23,
ANKRD24, ANKRD36, ANKZF1, ANPEP, ANTXR2, AOPEP, AREG, ARF6, ARHGAP26, ARHGAP29, ARHGAP5, ARHGEF18, ARID4A, ARLN, ARRDC3, ASPH, ASPM, ATAD2, ATM, ATP5IF1, ATP9A, ATRX, ATXN1, B9D2, BAZ2B,
BBX, BDP1, BEND6, BHLHE40, BICD1, BIRC3, BLTP1, BLZF1, BMERB1, BNIP3L, BOLA2B, BRCA1, BRWD1, BSN, BSND, BZW1, C11orf58, C21orf91, C2orf66, CA5B, CACNA2D1, CAMK1D, CAPN2, CARD8, CASP8AP2,
CAVIN3, CBR3, CBX3, CCDC14, CCDC154, CCDC186, CCDC34, CCDC38, CCDC82, CCL16, CCNA1, CCNE2, CCNG1, CCNG2, CCPG1, CCS, CD163L1, CD2AP, CD300C, CDPF1, CENPC, CENPE, CENPF, CEP126, CEP135,
CEP152, CEP295, CGGBP1, CHD9, CHP2, CHTF8, CILK1, CLIP4, CMAS, CNTRL, COG6, COL20A1, COL5A1, COL7A1, CPAP, CPEB4, CPED1, CREBRF, CREG1, CRLF2, CRYBG3, CSGALNACT2, CUL5, CYP4V2, CYSRT1,
DAAM1, DCAF17, DCP2, DCUN1D4, DDIT4, DDX60, DEPDC7, DGKE, DHRS3, DICER1, DIS3, DISP2, DMBT1, DMD, DMXL1, DNAH5, DNAJB14, DNAJB8, DNAJC24, DNAJC27, DNPH1, DOCK4, DPY19L1, DPYSL2, DST,
DTWD1, EDIL3, EDN2, EEA1, EEIG1, EEPD1, EID1, ELOVL6, EML4, ENC1, EPGN, EPM2AIP1, EPS8, ESCO1, ESCO2, ETNK1, EXOC8, F2RL3, FADS6, FAM135A, FAM174B, FAM180A, FAR1, FBXO3, FER,
FGF13, FGFBP1, FLRT2, FN1, FOXN2, FRK, FRS2, FZD1, FZD4, GABPA, GABRE, GADD45B, GALNT3, GAS6, GCC2, GEN1, GFY, GLIS1, GLIS2, GLMN, GLOD5, GLRA1, GNAI1, GNAT2, GOLGA8A,
GOLGB1, GOLM2, GPATCH2L, GPM6A, GRAMD1B, GRK5, GRM8, GSTT4, H1-0, HELZ, HELZ2, HERC5, HMGCR, HMGCS1, HOMER2, HYPK, IDI1, IER3, IFIT1, IFIT2, IFIT3, IGFBP1, IGFBP7, IGFN1, IGSF3,
IHH, IL15, IL20RB, IL6ST, IL7R, INO80D, INSIG1, INSYN2B, INTS2, IRS1, ITGA1, ITGB2, ITGB4, ITGB5, ITPKB, ITPR2, JRKL, KANTR, KATNAL1, KBTBD8, KCNH8, KCNJ12, KIDINS220, KIF14, KLF9,
KLHL2, KNL1, KRABD4, KRCC1, KRT10, LACC1, LAD1, LANCL1, LCORL, LDLR, LFNG, LGR4, LIMK2, LMBR1, LMBRD2, LNPEP, LNPK, LNX1, LONRF1, LPIN1, LRATD2, LRIF1, LRRK2, LRRTM2, LTN1,
LUC7L3, LYSMD3, MAN1A2, MANEA, MAP1LC3C, MAP3K2, MAP4K5, MDFIC, MEAK7, MED23, MEF2A, MEF2C, MEGF6, METAP2, MFGE8, MIB1, MICOS10, MMP1, MOB4, MOSPD2, MPP2, MPZ, MRE11, MSMO1, MTREX,
MTX3, MVD, MVK, MYEOV, MYO10, MYO1G, MYO5A, MYO5C, MYSM1, MZB1, N4BP2L2, NABP1, NCOA2, NDRG1, NDUFAF1, NEBL, NEDD1, NEGR1, NEK1, NEK10, NEK7, NEMF, NEURL1B, NEUROD1, NHS,
NIBAN1, NIPBL, NKTR, NKX3-1, NMU, NOL3, NOL8, NOTCH2NLC, NOTO, NOVA2, NPIPA8, NPTXR, NR1D2, NRIP1, NRP1, NT5DC1, NTSR1, OASL, ODAD2, OGDHL, OGN, OLFM1, OR14J1, OR14L1, OR6Y1,
OR7D2, OSBPL7, OSBPL8, OVCH1, OVOL3, PABPC4L, PATL2, PBLD, PCDHA10, PCDHA8, PCF11, PCGF5, PCM1, PCSK9, PDCL, PDIK1L, PET100, PFKFB4, PGBD2, PGRMC1, PHACTR2, PHEX, PHF14, PHF20L1, PHF6,
PHGDH, PHIP, PHLDB2, PHTF1, PIK3C2A, PIK3CA, PJA2, PKD1, PKMYT1, PKN2, PLAAT3, PLAUR, PLEC, PLEK2, PLPP5, PMEPA1, PMPCB, POLK, POU5F1, PPFIA4, PPFIBP1, PPP1R15A, PPP3CA, PPWD1, PRND,
PROC, PROS1, PTAR1, PTGER4, PTGS1, PTPRR, PURA, PUS7L, RAB27B, RAB31, RABGGTB, RAD54B, RAP1GAP, RAP2B, RASSF4, RASSF8, RASSF9, RB1CC1, RECQL, REPS2, REV3L, RGPD3, RGPD6, RHOBTB3, RHOT1,
RICTOR, RIMBP3, RIPK4, RNASE4, RNASEL, RNF103-CHMP3, RNF6, RNF7, RNMT, RSF1, RUFY2, SACM1L, SALL4, SAMD9, SASS6, SBSN, SC5D, SCART1, SCYL2, SECISBP2L, SEM1, SEMA3C, SEMA4B, SENP7, SEPTIN7,
SERINC1, SERPINB8, SERPINE1, SERPINE2, SETX, SH3BP2, SHC4, SKAP2, SKIC3, SKIL, SLC12A2, SLC12A4, SLC22A25, SLC25A27, SLC25A36, SLC25A45, SLC26A6, SLC2A10, SLC2A13, SLC37A1, SLC37A2, SLC39A10, SLC5A1, SLC6A17, SLC9A4,
SLFN5, SLIT2, SLK, SMARCAD1, SMC6, SMCHD1, SNX33, SOAT2, SOX4, SPAG4, SPATS1, SPDYE11, SPDYE8, SPMIP5, SPOCK1, SQLE, SRBD1, SRGAP2C, STAG2, STARD4, STAU2, STK38L, STMN3, STOX2, STRN,
STX16, STXBP3, STXBP5, SUSD2, SYDE2, SYNJ2, TAC4, TAGLN, TANC1, TAS2R30, TBC1D23, TBC1D8, TCP11L2, TDRD6, TEF, TGM2, TIGD1, TIMP2, TIPE2, TJP2, TLR6, TMEM154, TMEM170B, TMEM59, TMTC3,
TMX3, TMX4, TOMM7, TOP2A, TPBG, TRA2A, TRANK1, TRAPPC11, TRAPPC6B, TRAPPC8, TRIM2, TRIM23, TRIM61, TRPS1, TSC22D1, TTC21B, TTK, TTYH3, TUG1, TUT7, TWF1, TXNDC17, UBL5, UFM1, UFSP2,
ULK1, UNC13A, UPF3B, USP34, VASH1, VPS13A, VPS13C, VRK2, WASHC4, WDHD1, WDR27, WDR89, WFDC1, WFIKKN1, WWC3, YOD1, ZBED11, ZBTB33, ZBTB41, ZC3H12C, ZFC3H1, ZFHX3, ZFYVE16, ZKSCAN1, ZNF100,
ZNF136, ZNF148, ZNF160, ZNF23, ZNF24, ZNF260, ZNF300, ZNF326, ZNF33B, ZNF395, ZNF420, ZNF426, ZNF451, ZNF510, ZNF518A, ZNF525, ZNF528, ZNF624, ZNF644, ZNF678, ZNF699, ZNF763, ZNF765, ZNF766, ZNF84,
ZNF845, ZRANB2, ZSWIM4, ZSWIM5
